Set: CPC018 A549 24H-imd 0354-10.0
Species: Homo sapiens
Database: Enrichr library LINCS L1000 Chem Pert
Set type: genes differentially expressed after treatment with a drug or compound
Resource: https://clue.io/

Up-regulated or higher (109):
ABCA5, ABCA6, ABI2, ADCY2, AFF1, AGRN, AKR1B1, AKR1C2, ALDH4A1, ALG12, ALG8, ALMS1, ANP32A, APOE, AQP1, ASAP3, ASMT, ATP2A3, ATP2B1, ATP5F1D, ATP7A, ATXN2L, BAX, BCR, BHLHE40,
BTF3P11, C11orf71, C2CD5, CAP2, CAPN10, CASP1, CCDC59, CCL25, CCR9, CDH3, CEP72, CEP76, CHD8, COL1A1, CORIN, CTBP2, CYP3A43, DDIT4, DKFZP434A062, DLEC1, DNMT3L, DPM2, DR1, EGF, EMC7,
EZH2, FFAR2, FOSL1, FOXRED2, GAR1, GNAT1, GUCY1B1, HEMK1, HNF4G, HNRNPAB, HSD17B11, HUNK, HUS1, IGFBP1, IKBKB, IKBKE, IL12A, INF2, ITGA4, ITGA7, ITGA8, JPT2, KIF2C, LHFPL6, LMO4,
LOC220594, LSM14A, MNAT1, NOSIP, NPAS2, NPC1, NPTN, NPY, PAK4, PHKB, PIN1P1, PPIL2, PPP2R5D, PRCP, PTPRJ, RAD50, RFC5, RPA2, SH3BP5, SLC5A6, SRCAP, TAF6, TBC1D1, TCERG1, TRIM13,
UBQLN2, UTP14A, YIPF1, YJU2, ZNF79, ZNF821, ZNHIT2, ZNHIT3, ZNHIT6

Down-regulated or lower (90):
- TOR1A (torsin family 1 member A)
- PTPRC (protein tyrosine phosphatase receptor type C)
- IL16 (interleukin 16)
- CD68 (CD68 molecule)
- PPWD1 (peptidylprolyl isomerase domain and WD repeat containing 1)
- DDX27 (DEAD-box helicase 27)
- FKBP1A (FKBP prolyl isomerase 1A)
- EIF5A2 (eukaryotic translation initiation factor 5A2)
- GABRR2 (gamma-aminobutyric acid type A receptor subunit rho2)
- FLAD1 (flavin adenine dinucleotide synthetase 1)
- SNHG20 (small nucleolar RNA host gene 20)
- CRYBB1 (crystallin beta B1)
- KCNQ3 (potassium voltage-gated channel subfamily Q member 3)
- OXCT1 (3-oxoacid CoA-transferase 1)
- VPS51 (VPS51 subunit of GARP complex)
- CD93 (CD93 molecule)
- LAMA3 (laminin subunit alpha 3)
- B3GALT1 (beta-1,3-galactosyltransferase 1)
- CSGALNACT2 (chondroitin sulfate N-acetylgalactosaminyltransferase 2)
- BCL6 (BCL6 transcription repressor)
- GUCY1A2 (guanylate cyclase 1 soluble subunit alpha 2)
- ADRA1A (adrenoceptor alpha 1A)
- CACNG1 (calcium voltage-gated channel auxiliary subunit gamma 1)
- AGGF1 (angiogenic factor with G-patch and FHA domains 1)
- PAFAH1B3 (platelet activating factor acetylhydrolase 1b catalytic subunit 3)
- CALY (calcyon neuron specific vesicular protein)
- UBE3C (ubiquitin protein ligase E3C)
- ADAM5 (ADAM metallopeptidase domain 5 (pseudogene))
- DEGS1 (delta 4-desaturase, sphingolipid 1)
- PLEKHJ1 (pleckstrin homology domain containing J1)
- LOXL1 (lysyl oxidase like 1)
- DCAKD (dephospho-CoA kinase domain containing)
- BAZ2A (bromodomain adjacent to zinc finger domain 2A)
- USP14 (ubiquitin specific peptidase 14)
- ARL1 (ARF like GTPase 1)
- MELK (maternal embryonic leucine zipper kinase)
- NGRN (neugrin, neurite outgrowth associated)
- GTF2E2 (general transcription factor IIE subunit 2)
- PLEKHH3 (pleckstrin homology, MyTH4 and FERM domain containing H3)
- FOLH1 (folate hydrolase 1)
- TFDP1 (transcription factor Dp-1)
- DAXX (death domain associated protein)
- ATP6V1D (ATPase H+ transporting V1 subunit D)
- EPS8L2 (EPS8 signaling adaptor L2)
- COX7B (cytochrome c oxidase subunit 7B)
- SLC2A6 (solute carrier family 2 member 6)
- FXR1 (FMR1 autosomal homolog 1)
- CDIP1 (cell death inducing p53 target 1)
- APOOL (apolipoprotein O like)
- CALCRL (calcitonin receptor like receptor)
- PIN1 (peptidylprolyl cis/trans isomerase, NIMA-interacting 1)
- CACFD1 (calcium channel flower domain containing 1)
- WASF3 (WASP family member 3)
- PGAP3 (post-GPI attachment to proteins phospholipase 3)
- CASQ2 (calsequestrin 2)
- ATP5MJ (ATP synthase membrane subunit j)
- ADAM3A (ADAM metallopeptidase domain 3A (pseudogene))
- ST7 (suppression of tumorigenicity 7)
- EIF5A (eukaryotic translation initiation factor 5A)
- ADGRE3 (adhesion G protein-coupled receptor E3)
- KIFBP (kinesin family binding protein)
- ATOX1 (antioxidant 1 copper chaperone)
- RAB27A (RAB27A, member RAS oncogene family)
- STAT5B (signal transducer and activator of transcription 5B)
- EED (embryonic ectoderm development)
- HAUS7 (HAUS augmin like complex subunit 7)
- EDDM3B (epididymal protein 3B)
- ACTA1 (actin alpha 1, skeletal muscle)
- NALF2 (NALCN channel auxiliary factor 2)
- FLJ11292
- COLEC11 (collectin subfamily member 11)
- ACTR5 (actin related protein 5)
- COX7A2 (cytochrome c oxidase subunit 7A2)
- TIMELESS (timeless circadian regulator)
- GPX7 (glutathione peroxidase 7)
- ALLC (allantoicase)
- CHST3 (carbohydrate sulfotransferase 3)
- ARFRP1 (ARF related protein 1)
- DUSP3 (dual specificity phosphatase 3)
- SACK1E (scaffolding CK1 anchoring protein E)
- GMIP (GEM interacting protein)
- ATXN7L1 (ataxin 7 like 1)
- GP9 (glycoprotein IX platelet)
- CYP1A1 (cytochrome P450 family 1 subfamily A member 1)
- AMD1 (adenosylmethionine decarboxylase 1)
- CLEC7A (C-type lectin domain containing 7A)
- CDC16 (cell division cycle 16)
- ARF6 (ARF GTPase 6)
- ARHGAP33 (Rho GTPase activating protein 33)
- GABRG2 (gamma-aminobutyric acid type A receptor subunit gamma2)
